Organism: Homo sapiens
Source: Harmonizome dataset NIBR DRUG-seq U2OS MoA Box Gene Expression Profiles
Set type: drug perturbation
Association: gene-drug perturbation associations by differential expression of gene following drug perturbation
Measurement: gene expression by RNA-seq

Increased expression (1):
- RPS3A (ribosomal protein S3A)

Decreased expression (7):
- CLUH (CLUH binding protein of NUMT mRNA)
- TMEM238 (transmembrane protein 238)
- CDC37 (cell division cycle 37, HSP90 cochaperone)
- MRPS2 (mitochondrial ribosomal protein S2)
- TNFRSF12A (TNF receptor superfamily member 12A)
- ACAA1 (acetyl-CoA acyltransferase 1)
- ALG12 (ALG12 alpha-1,6-mannosyltransferase)

Gene set: BA-23-XC02_0.01uM
Dose=0.01uM, Indoramin, alpha1-Adrenoceptor Antagonists targeting ADRA1B, HTR1E, HTR1F (Novartis, 33625)
Link: https://pubchem.ncbi.nlm.nih.gov/compound/33625
